# Atazanavir (sulfate)_SHP-77

Organism: Homo sapiens
Source: Harmonizome dataset Tahoe Therapeutics Tahoe 100M Perturbation Atlas
Set type: drug perturbation
Association: gene-drug perturbation associations by differential expression of gene following drug perturbation
Measurement: gene expression by RNA-seq

Atazanavir (sulfate) perturbation in SHP-77 cell line (Tahoe Therapeutics)

Increased expression (100):
- MCL1 (MCL1 apoptosis regulator, BCL2 family member)
- SGIP1 (SH3GL interacting endocytic adaptor 1)
- ADARB2 (adenosine deaminase RNA specific B2 (inactive))
- GPC6 (glypican 6)
- STC1 (stanniocalcin 1)
- HSP90B1 (heat shock protein 90 beta family member 1)
- MYH9 (myosin heavy chain 9)
- NDRG1 (N-myc downstream regulated 1)
- ENO1 (enolase 1)
- CAMK1D (calcium/calmodulin dependent protein kinase ID)
- GBE1 (1,4-alpha-glucan branching enzyme 1)
- RORA (RAR related orphan receptor A)
- PABPC1 (poly(A) binding protein cytoplasmic 1)
- HNRNPU (heterogeneous nuclear ribonucleoprotein U)
- NALF1 (NALCN channel auxiliary factor 1)
- VGF (VGF nerve growth factor inducible)
- ERRFI1 (ERBB receptor feedback inhibitor 1)
- ESRRG (estrogen related receptor gamma)
- DOCK5 (dedicator of cytokinesis 5)
- CACNA1A (calcium voltage-gated channel subunit alpha1 A)
- CHGB (chromogranin B)
- DTNA (dystrobrevin alpha)
- CACNA1D (calcium voltage-gated channel subunit alpha1 D)
- CPE (carboxypeptidase E)
- NRG1 (neuregulin 1)
- PCBP3 (poly(rC) binding protein 3)
- YWHAE (tyrosine 3-monooxygenase/tryptophan 5-monooxygenase activation protein epsilon)
- DGKD (diacylglycerol kinase delta)
- IGFBP5 (insulin like growth factor binding protein 5)
- SNTG1 (syntrophin gamma 1)
- PRKDC (protein kinase, DNA-activated, catalytic subunit)
- RPH3AL (rabphilin 3A like (without C2 domains))
- EYA2 (EYA transcriptional coactivator and phosphatase 2)
- PGK1 (phosphoglycerate kinase 1)
- PTMA (prothymosin alpha)
- PELI2 (pellino E3 ubiquitin protein ligase family member 2)
- KIF26B (kinesin family member 26B)
- HNRNPA2B1 (heterogeneous nuclear ribonucleoprotein A2/B1)
- PLOD2 (procollagen-lysine,2-oxoglutarate 5-dioxygenase 2)
- MAP1B (microtubule associated protein 1B)
- TRIO (trio Rho guanine nucleotide exchange factor)
- RPS3 (ribosomal protein S3)
- MCTP1 (multiple C2 and transmembrane domain containing 1)
- GRB10 (growth factor receptor bound protein 10)
- PITPNC1 (phosphatidylinositol transfer protein cytoplasmic 1)
- RABGEF1 (RAB guanine nucleotide exchange factor 1)
- INHBA (inhibin subunit beta A)
- TSHZ2 (teashirt zinc finger homeobox 2)
- HUWE1 (HECT, UBA and WWE domain containing E3 ubiquitin protein ligase 1)
- ZBTB20 (zinc finger and BTB domain containing 20)
- IGF2BP3 (insulin like growth factor 2 mRNA binding protein 3)
- KLHL29 (kelch like family member 29)
- PTCHD4 (patched domain containing 4)
- IGFBP2 (insulin like growth factor binding protein 2)
- MED13L (mediator complex subunit 13L)
- APP (amyloid beta precursor protein)
- EXT1 (exostosin glycosyltransferase 1)
- SMYD3 (SET and MYND domain containing 3)
- ACTG1 (actin gamma 1)
- CALCA (calcitonin related polypeptide alpha)
- NIPBL (NIPBL cohesin loading factor)
- NEDD4L (NEDD4 like E3 ubiquitin protein ligase)
- ZFHX3 (zinc finger homeobox 3)
- TSR1 (TSR1 ribosome maturation factor)
- PSME4 (proteasome activator subunit 4)
- NAV1 (neuron navigator 1)
- ZSWIM6 (zinc finger SWIM-type containing 6)
- RALGAPA2 (Ral GTPase activating protein catalytic subunit alpha 2)
- COL22A1 (collagen type XXII alpha 1 chain)
- CTNNA1 (catenin alpha 1)
- KTN1 (kinectin 1)
- SPTBN1 (spectrin beta, non-erythrocytic 1)
- SMOC1 (SPARC related modular calcium binding 1)
- ASH1L (ASH1 like histone lysine methyltransferase)
- SRRM2 (serine/arginine repetitive matrix 2)
- BACE2 (beta-secretase 2)
- PKM (pyruvate kinase M1/2)
- COPA (coat protein complex I subunit alpha)
- NELL1 (neural EGFL like 1)
- HIVEP2 (HIVEP zinc finger 2)
- EFNA5 (ephrin A5)
- HNRNPA1 (heterogeneous nuclear ribonucleoprotein A1)
- BNIP3L (BCL2 interacting protein 3 like)
- SCG2 (secretogranin II)
- MKI67 (marker of proliferation Ki-67)
- KCNMB3 (potassium calcium-activated channel subfamily M regulatory beta subunit 3)
- FAM13A (family with sequence similarity 13 member A)
- TMSB4X (thymosin beta 4 X-linked)
- TPD52 (tumor protein D52)
- SVIL (supervillin)
- EGLN3 (egl-9 family hypoxia inducible factor 3)
- TBC1D22A (TBC1 domain family member 22A)
- PAEP (progestagen associated endometrial protein)
- FN1 (fibronectin 1)
- MSN (moesin)
- KMT2C (lysine methyltransferase 2C)
- ATP8B1 (ATPase phospholipid transporting 8B1)
- HSPA5 (heat shock protein family A (Hsp70) member 5)
- ST18 (ST18 C2H2C-type zinc finger transcription factor)
- BHLHE40 (basic helix-loop-helix family member e40)

Decreased expression (100):
HSP90AA1 TENM1 SLC7A2 CENPF TXNRD1 PDE4B PBX3 CDH12 POTEF NLGN1 HMGB1 PEX5L SYT1 RIT2 HSP90AB1 SLC36A4 SASH1 STAT1 TOX NAMPT MTMR7 GPHN NKAIN2 CADM2 FTH1
CSMD3 RTN4 PDE10A KIAA0825 NUP155 TTC28 WWOX RALYL FCHSD2 MIPOL1 NYAP2 ZNF804A FTL KCNH7 PCLO CAMKMT KITLG EML6 TCF7L2 RSRC1 TRIM9 NOVA1 ADAR PNPT1 CARD18
HSPD1 TUBB RFX7 CBX3 THSD7A FOXP2 SNAP25 DNAH14 NRXN1 WDR7 MATR3 ZC3H12B WDPCP CNBD1 SPECC1 POU6F2 EIF2AK1 FAAH2 RFC3 RPL35A U2SURP FAM162A CMSS1 KIAA1328 SCLT1
KCNT2 CCT6A MPP2 RIGI FANCL NPAS3 JAKMIP2 SCFD2 CNTNAP5 ATP5F1B METAP2 IMMP2L CHST11 ID2 PCDH9 TMEM117 ANO10 SPECC1L ANK2 TTLL10 MDM2 BCAS3 NIN GRM8 VPS13B
